# LJP005 HCC515 24H-PF-431396-10

Organism: Homo sapiens
Source: Enrichr library LINCS L1000 Chem Pert
Set type: genes differentially expressed after treatment with a drug or compound
Resource: https://clue.io/

Up-regulated or higher (151):
CSTA, TSC22D3, H2BC7, VEGFA, SFN, GADD45A, TIPARP, AREG, CYLD, H2BC21, YWHAZ, CDKN1C, MXI1, DCUN1D4, TRA2A, RNMT, CCL18, PDK4, DNAJC6, CD44, CXCR4, UGCG, PTBP2, EZR, FOSB,
FOXJ3, ALDH1A3, MME, DSE, FN1, IDS, RIOK3, SAT1, FOLR1, SLC39A6, GULP1, RGS5, PDE2A, H2BC12L, H3C10, VDAC1, H2BC5, HLA-DQA1, RAB11FIP1, ANGPTL2, NR3C1, STK39, TF, ATF3, AP3S1,
HMGCS1, PHACTR1, IGFBP7, MPPED2, ATP6V0C, SCD, TSPAN7, SERPINA1, PDZD2, CRABP2, FASTKD5, HBB, H1-2, BCL6, GAB2, HSPA13, APLP2, PLP1, ITGAV, CLU, MAP1LC3B, SDC2, PER2, CYBB, NRIP1,
C6orf62, CYP1B1, GPX3, HMOX1, SPARCL1, KLF6, RPL38, ZBTB43, CXCL8, SOWAHC, EGR1, SERPINF1, MXRA7, NGLY1, JAG1, IGKC, CHI3L1, KLHL24, CST3, ENPP2, PEG3, H2BC9, ALDH5A1, CCN1, TUSC3,
H2AC8, TUBB2A, LAMP1, NEFM, PCBP2, CDC42, CPE, GLUL, HACD3, NPIPB3, THY1, AKAP12, MDK, LGALS3, SNN, CHST15, RNF11, IKZF1, GSN, ACKR3, ZNF91, H4C8, TRIM36, CRYAB, CCL19,
ARPP19, EIF5A, ZNF274, PENK, ADIRF, MMP9, JAM2, SELENOP, MEIS2, ASAH1, FOS, TENT5A, MT1E, PLEKHB2, THBS1, GOLGA4, PMAIP1, EPHX1, ZMYM5, CCL20, CYP51A1, CTSS, PRNP, H2BC8, MAFB,
CTSB

Down-regulated or lower (80):
HOXB7, CMAHP, ASPM, GLRX, SMC2, KRT18, NEK7, CCNB2, YKT6, TBC1D4, KRT7, LDHB, CDC20, IMP3, SUV39H1, TACC3, PRC1, HPGD, MAGEA3, SKP2, MUC5B, PBK, PTBP1, UNG, AGR2,
LUM, ALDH1A1, TYMS, HMGB2, CENPA, HPF1, CDK1, CX3CR1, DLGAP5, IFI16, SPINK1, ADAM10, PCNA, KIF20A, MACF1, CCNA2, BLMH, RRM1, ARFIP2, CENPF, TMEM97, BUB1, H2AX, MAGEA6, AKAP7,
VRK1, MRPL12, CEP55, JPT2, NUP37, POSTN, FEN1, TOP2A, RRM2, ECT2, TTK, NMI, MELK, MAL, MRPL17, SPDL1, SMC4, ADGRG2, FCGBP, MBNL1, HSPA8, RGS2, AURKA, NDC80, NNMT,
PSMG1, HMG20B, ZWINT, MCAM, IFI44L
